BRD-A19037878_trichostatin A_TYKNU_6.0_h_10.0_um
Homo sapiens, Harmonizome dataset LINCS L1000 CMAP Signatures of Differentially Expressed Genes for Small Molecules

Set type: small molecule perturbation
Association: gene-small molecule associations by differential expression of gene following small molecule perturbation
Measurement: gene expression by L1000 assay

Increased expression (87):
1060P11.3, AAMDC, ABAT, ABHD3, ADH5, ADRB2, AHCYL2, AKR1B10, ANKRD46, ARHGEF18, BASP1, BCL6, BTG2, C14orf132, CCNG2, CDKN1A, CLCA1, COQ8A, CORO1A, CPE, CSRP1, CYB5A, DBI, DES, DHRS2,
DNAJB1, FADS3, FBXL12, FDFT1, FOXO4, GADD45B, GALNT3, GLRX, GPX3, GSDMB, HEBP1, HMGCS1, HPGD, HSPA1A, HSPA2, HSPA6, INSR, ITM2C, KRT20, LTB, MAOA, MB, METRN, MSMO1, MYBPC1,
NAMPT, NAT1, PBXIP1, PCDH9, PEG10, PFKM, PLA2G15, POLB, PRKACB, PTGER4, PTN, PTPRE, RAB11FIP1, RGS13, RPS4Y1, RPS6KA1, RUBCNL, S100A14, SIK1, SLC1A1, SLC24A3, SLC26A2, SLC26A3, SLC39A14, SLC46A3,
SNN, SPTSSA, STXBP2, TGFA, TIMP3, TMEM14A, TOB1, TSPAN13, TUBB2A, TUBB2B, TUFT1, WBP1L

Decreased expression (101):
RBM34, AP1S2, PARVB, FCER1A, PROM1, DEGS1, BEX1, HMGA2, NETO2, SPR, ANP32B, NRN1, ATF5, FBN1, CKAP4, ARHGEF2, IGHD, ENC1, SLC16A3, EREG, KEAP1, FOSL1, ITPRID2, PUF60, NFKBIA,
ECPAS, MECOM, LAPTM4B, ARL4A, GANAB, KCNN4, GABPB1, SLC39A8, FGF13, PIR, S100A2, GPR171, SFRP1, QPCT, ABCC4, NOS3, HOXB7, IGF2BP3, ALDH7A1, MDK, DCTD, SLC25A15, IDO1, RCN1, CDC20,
TGFBI, HOXA10, LY6E, STX1A, MAGEA12, LMNB1, TIMP1, GSTO1, CXCL14, DAXX, EMP3, PLAGL1, TLCD3A, HOXB6, RBMX, MAGEA6, RNASE1, CSK, TM4SF1, PTX3, STEAP3, MAGEA3, THBS1, RRS1, CXCL2,
OXA1L, TSEN2, IFITM2, EIF5A, LOXL1, IFITM3, FXYD5, SPRY2, LAMC1, SUV39H1, HMGA1, KPNB1, MET, NT5E, MRPS18B, DCLK1, ENO1, LAMP5, VCAN, EIF2S3, XIST, F5, MAFF, PSMB8, ZMYND8,
RPP25
